Apoe Determines Fate Apoc-Iii GSE131284 1
Mus musculus, Enrichr library RNAseq Automatic GEO Signatures Mouse

Study: GSE131284
Set type: genes differentially expressed between conditions of a GEO RNA-seq study

Up-regulated or higher (250):
Abca9, Abcc3, Acox2, Acrbp, Adar, Akap5, Als2cl, Ano4, Aox1, Ap3s1, Apol9a, Apol9b, Arhgap11a, Arhgef37, Arl8a, Arrb2, Atat1, Avl9, Baz2a, BC048546, Bcl7c, Bcorl1, Bdh2, Bin3, Blcap,
Caps2, Card10, Carmil2, Carmil3, Ccdc80, Ccdc85c, Ccnb2, Cdc42bpg, Cdh24, Cdkn1a, Ceacam2, Cep250, Chd2, Chka, Clcn6, Col7a1, Copz2, Coq8a, Cpeb2, Cpt1b, Crocc, Csnk1d, Cyb5r1, Dapk1, Dbnl,
Dcaf15, Dhx58, Dip2a, Doc2g, Dusp1, Eml2, Eml3, Exoc6b, Faap20, Fabp4, Fam13b, Fbxl18, Fbxl19, Fermt3, Fignl2, Flt4, Fst, Fstl1, Ftl1-ps1, Gbp6, Gclc, Gdf15, Gdi1, Galt, Gldc,
Gm12944, Gm13237, Gm14586, Gm17131, Gm17936, GM20388, Gm45015, Gm9877, Gosr1, Gsta1, Gstm3, Gstm4, Gvin-ps2, H2-T24, H2ac18, Has3, Hdac3, Hells, Herc6, Hsd17b6, Hsf5, Htatip2, Ier5, Ifi27, Ifi44,
Ifit1, Ikzf5, Il11ra1, Inppl1, Insyn2a, Ints9, Ip6k1, Irf2bp2, Irf7, Isyna1, Itga10, Itga2b, Itpk1, Kctd2, Krtcap3, Lcmt2, Lcor, Lin54, Lmbr1l, Lmln, Lnx2, Lsm12, Ly6a, Ly6e, Lyve1,
Mapk15, Mcm5, Med12, Megf8, Mgat4b, Mib2, Mif4gd, Mnmip1, Mocos, Mov10, Mreg, Mroh6, Mx2, Myd88, Nags, Ndrg1, Nedd4l, Nfil3, Nfkb2, Nqo1, Nras, Nt5dc3, Nudt8, Oas1a, Oas1g,
Id3, Orai1, Orai3, Pacs2, Pcbp4, Pcgf2, Pdlim7, Pecam1, Pfkm, Phlpp2, Pias3, Pip4p1, Pithd1, Pitpnm1, Pitx3, Pla2g12a, Plcb3, Pld2, Pnrc1, Polr2j, Ppfibp2, Ppp1r13l, Ppp2r1b, Ppp2r3d, Prkcd,
Proser2, Ptpn23, Rab9b, Rabep2, Rassf7, Rbpj-ps3, Rcor3, Reep4, Rhbdf2, Rigi, Rnf38, Rps19-ps6, Saa2, Sash1, Sbno2, Sgip1, Sgms2, Sgsm2, Sh2d5, Slc22a13b, Slc25a19, Slc26a6, Slc35f5, Slc45a3, Slc49a4,
Slc4a2, Slc8b1, Slfn9, Smurf1, Snrpd3, Sntg2, Sox13, Ssbp2, Stac3, Stat5b, Stk11, Sycp1, Tacc3, Tacr1, Tada3, Tamm41, Tap1, Tcirg1, Tcp11l2, Polk, Tmc4, Tmem101, Tmem106a, Tmem150a, Tmem165,
Tmem201, Tmem41a, Tmie, Tmprss6, Tnfsfm13, Trafd1, Trrap, Tspan18, Ttn, Uhrf1, Unkl, Usf2, Usp18, Vezt, Wdfy2, Wdr31, Wdr62, Wdr97, Xaf1, Zdhhc7, Zfp36l1, Zfp444, Zfp53, Zfp653, Zfyve19

Down-regulated or lower (250):
1810055G02Rik, Abcb1a, Abcc9, Acaca, Acp5, Acsl4, Adamtsl4, Adcy10, Adgrl1, Adtrp, Afmid, Agmo, Ahcyl, Akt3, Alad, Alpk1, Angptl2, Angptl3, Anpep, Apoc3, Aptx, Arhgef17, Arhgef6, Asgr2, Aspa,
Atad1, Atp5mk, Baat, Bgn, Bhmt1b, Bmp3, C1rb, C1s2, Cacna1c, Cacna1d, Capn6, Ccbe1, Ccn2, Ces2a, Ces2c, Ces2g, Ces3b, Cfap54, Cgref1, Chd3, Chst2, Clec12a, Cmah, Cnot12, Coa8,
Cobl, Col25a1, Commd9, Coxfa4, Crnkl1, Cyp1a2, Cyp2a12, Cyp2a4, Cyp2c29, Cyp2c37, Cyp2c38, Cyp2c50, Cyp2c54, Cyp2c67, Cyp2e1, Cyp3a13, Cyp4a12b, Dclk3, Dcn, Ddo, Ddt, Dmac2, Gpt, Dusp12, Efemp1,
Ehd2, Elovl6, Eno1b, Enpp5, Exd1, Exoc5, Fabp5, Fam47e, Fdps, Fetub, Fggy, Fhad1, Fnip1, Fras1, G530012D18Rik, Gabra2, Gamt, Gbe1, Glul, Gm10600, Gm12507, Gm14391, Gm20547, Gm28305, Gm28437,
Gm5859, Gm9531, Gna14, Gpcpd1, Grem2, Gstt1, Gstt3, Gucy1b1, Gulo, H2ac19, Hamp, Hamp2, Hmgcr, Hnmt, Hnrnpa1, Hycc2, Idi1-ps1, Igbp1, Igfals, Impa1, Inhbe, Itgam, Kcnt2, Klhl26, Kng1,
Lama3, Ldhd, Ldlr, Lect2, Lhpp, Lin7a, Lman1, Lrat, Lrrc28, Luc7l2, Lyar, Lyrm1, Mgll, Mmaa, Mme, Morc3, Mpp7, Mrpl47, Msmo1, mt-Nd3, Mup-ps16, Mup-ps19, Mup12, Mup16, Mup9,
Myh11, Naaladl2, Nat8f2, Niban1, Nifk, Hrg, Nrxn1, Oat, Odad4, Olfml1, Or5au1, Pakap, Papss1, Papss2, Paqr7, Pde3a, Pdgfra, Pdss1, Per3, Pgap1, Pglyrp2, Pigr, Pla2g15, Plekhh2, Plvap,
Pmm2, Podn, Pold4, Prl8a1, Prnp, Prps2, Prxl2a, Qsox2, Rarres2, Rbmx, Rbpj, Rdh16, Rassf4, Rmi1, Rnase4, Rnf145, Rnf186, Rpl14, Rpl15-ps3, Rpl4, Rtn4ip1, S100a1, Sepsecs, Serpina12, Serpina1b,
Serpina1c, Serpina3k, Serpina6, Serpind1, Setbp1, Sh3gl2, Shcbp1, Slc10a2, Slc13a3, Slc16a7, Slc1a2, Slc22a3, Mup1, Slc26a1, Slc39a4, Slco1a4, Slit2, Snx10, Spp2, Srbd1, Srp54a, Sspo, Steap4, Synpo, Tagln,
Tbx3, Tgfbi, Tha1, Thrsp, Tlr5, Tmem129, Tmem181a, Tmem87b, Tmprss2, Tmt1b, Tnxb, Treml6, Ube2d3, Ublcp1, Ugt3a1, Umps, Uqcc5, Vipr1, Vnn3, Vps37a, Wdr36, Zbtb20, Zfp940, Zfp970, Zfp992
